Organism: Homo sapiens
Source: Harmonizome dataset Tahoe Therapeutics Tahoe 100M Perturbation Atlas
Set type: drug perturbation
Association: gene-drug perturbation associations by differential expression of gene following drug perturbation
Measurement: gene expression by RNA-seq

Increased expression (100):
AKAP12 SERPINE1 SPTBN1 PABPC1 SMAD3 SOD2 TNIP1 HSP90AB1 UBC PHLDB2 VIM MYH9 PTPRJ AHNAK HNRNPA1 LDHA CRIM1 FLNA STAT1 PPP1R15A EEF2 ANXA2 PALM2AKAP2 PLEC FTH1
FLNB PGK1 DGKD MSN CANX ACTN4 VCL ARHGAP26 RPL4 FNDC3B CLTC EIF2AK2 CA12 CMIP MCL1 PLOD2 TOP2A AHNAK2 KRT18 NPM1 LRRFIP1 TMSB4X SEPTIN9 DYNC1H1 ATP1B1
ERRFI1 PCBP2 FMNL2 EXT1 KRT7 ITGB1 DSPP SPAG9 ARL5B IGFBP3 BHLHE40 KLF7 HSPA8 HNRNPU ITGA2 SPTAN1 STC1 CDPF1 HSPA5 DENND5A MYOF CALU YWHAZ ARHGAP5 YME1L1
CORO1C SERPINB9 TRIO SMURF2 APP EIF4B FGD6 ADAM17 MYO1E YWHAE ARL6IP1 ADAR ELL2 RAD21 BMAL2 NEDD4 LOXL2 SUPT6H CSNK1A1 RSL1D1 MAP2K1 PDLIM5 GNPDA1 ANO6 ACLY

Decreased expression (100):
- MT2A (metallothionein 2A)
- TMSB10 (thymosin beta 10)
- FTL (ferritin light chain)
- RPS19 (ribosomal protein S19)
- RPLP1 (ribosomal protein lateral stalk subunit P1)
- GAPDH (glyceraldehyde-3-phosphate dehydrogenase)
- RPS6 (ribosomal protein S6)
- ACTG1 (actin gamma 1)
- RPLP2 (ribosomal protein lateral stalk subunit P2)
- RPL28 (ribosomal protein L28)
- MT1X (metallothionein 1X)
- RPS16 (ribosomal protein S16)
- POTEF (POTE ankyrin domain family member F)
- RPL12 (ribosomal protein L12)
- RPS8 (ribosomal protein S8)
- PFN1 (profilin 1)
- RPL19 (ribosomal protein L19)
- RPL34 (ribosomal protein L34)
- LAMA5 (laminin subunit alpha 5)
- HSP90AA1 (heat shock protein 90 alpha family class A member 1)
- RPL26 (ribosomal protein L26)
- RPL23 (ribosomal protein L23)
- RPS25 (ribosomal protein S25)
- PDE4D (phosphodiesterase 4D)
- ALCAM (activated leukocyte cell adhesion molecule)
- KRT81 (keratin 81)
- RPL35A (ribosomal protein L35a)
- IMMP2L (inner mitochondrial membrane peptidase subunit 2)
- ZSWIM6 (zinc finger SWIM-type containing 6)
- RPS24 (ribosomal protein S24)
- RPS29 (ribosomal protein S29)
- NDRG1 (N-myc downstream regulated 1)
- PTMA (prothymosin alpha)
- RPL31 (ribosomal protein L31)
- EGR1 (early growth response 1)
- SAMD4A (sterile alpha motif domain containing 4A)
- MARCKS (myristoylated alanine rich protein kinase C substrate)
- RPL32 (ribosomal protein L32)
- RAD51B (RAD51 paralog B)
- TBCA (tubulin folding cofactor A)
- ZBTB20 (zinc finger and BTB domain containing 20)
- RPL36 (ribosomal protein L36)
- RPL9 (ribosomal protein L9)
- RPL5 (ribosomal protein L5)
- RPL37A (ribosomal protein L37a)
- RPS13 (ribosomal protein S13)
- IARS1 (isoleucyl-tRNA synthetase 1)
- RPL30 (ribosomal protein L30)
- RPS12 (ribosomal protein S12)
- MDM2 (MDM2 proto-oncogene)
- LIMCH1 (LIM and calponin homology domains 1)
- HMGA1 (high mobility group AT-hook 1)
- EGFR (epidermal growth factor receptor)
- PARD3 (par-3 family cell polarity regulator)
- RPL27 (ribosomal protein L27)
- RPL7A (ribosomal protein L7a)
- RPS20 (ribosomal protein S20)
- AUTS2 (activator of transcription and developmental regulator AUTS2)
- RPS17 (ribosomal protein S17)
- GBE1 (1,4-alpha-glucan branching enzyme 1)
- PCM1 (pericentriolar material 1)
- UQCRB (ubiquinol-cytochrome c reductase binding protein)
- RPS5 (ribosomal protein S5)
- RPS27 (ribosomal protein S27)
- RACK1 (receptor for activated C kinase 1)
- RPS23 (ribosomal protein S23)
- TPT1 (tumor protein, translationally-controlled 1)
- HERC4 (HECT and RLD domain containing E3 ubiquitin protein ligase 4)
- MAML3 (mastermind like transcriptional coactivator 3)
- SLC25A37 (solute carrier family 25 member 37)
- DENND1A (DENN domain containing 1A)
- ENO2 (enolase 2)
- EIF5B (eukaryotic translation initiation factor 5B)
- HMGB1 (high mobility group box 1)
- ANXA1 (annexin A1)
- RPS11 (ribosomal protein S11)
- RALGAPA1 (Ral GTPase activating protein catalytic subunit alpha 1)
- HIP1 (huntingtin interacting protein 1)
- ID1 (inhibitor of DNA binding 1)
- COX4I1 (cytochrome c oxidase subunit 4I1)
- COX6B1 (cytochrome c oxidase subunit 6B1)
- SHOC2 (SHOC2 leucine rich repeat scaffold protein)
- INTS6 (integrator complex subunit 6)
- RPS15 (ribosomal protein S15)
- TNPO3 (transportin 3)
- BICC1 (BicC family RNA binding protein 1)
- SEC61G (SEC61 translocon subunit gamma)
- SMC4 (structural maintenance of chromosomes 4)
- ZCCHC7 (zinc finger CCHC-type containing 7)
- FA2H (fatty acid 2-hydroxylase)
- PBX1 (PBX homeobox 1)
- RAB2A (RAB2A, member RAS oncogene family)
- NRG1 (neuregulin 1)
- BABAM2 (BRISC and BRCA1 A complex member 2)
- MYADM (myeloid associated differentiation marker)
- RPS3 (ribosomal protein S3)
- URI1 (URI1 prefoldin like chaperone)
- IER3 (immediate early response 3)
- FOSB (FosB proto-oncogene, AP-1 transcription factor subunit)
- LUC7L3 (LUC7 like 3 pre-mRNA splicing factor)

Gene list: Crizotinib (hydrochloride)_A549
Crizotinib (hydrochloride) perturbation in A549 cell line (Tahoe Therapeutics)
